Set: CRCGN010_HEPG2_24H:H08
Species: Homo sapiens
Database: Harmonizome dataset Carcinogenome Chemical Perturbation Carcinogenicity Signatures
Description: triclosan 20.0 um perturbation at 24 h in HEPG2 (Carcinogenome)
Set type: small molecule perturbation
Association: gene-small molecule perturbation associations by differential expression of gene following small molecule perturbation
Measurement: gene expression by L1000 assay

Increased expression (241):
INPP1, KIFBP, TIMP2, HMOX1, TXNRD1, POLD4, TRIB3, MVP, SQSTM1, NR1H2, CDPF1, FHL2, SQOR, ZFP36, IGFBP3, PNKP, EIF4EBP1, STX1A, FOSL1, EGR1, IER3, CLPX, DNAJB2, ADGRE5, VAT1,
ACOT9, GRB10, ARHGEF2, LRP10, LCN2, GLRX, TRIB1, MTHFD2, AARS1, NANOS3, GFPT1, RFNG, DDIT4, NFKBIE, GSTZ1, IL4R, MBNL2, DSG2, BZW2, CASC3, UBQLN2, GTPBP2, YARS1, RALB, TOMM34,
PCK2, SHB, PRAF2, PDGFA, RAP1GAP, MYC, PTK2, ITGB5, FOXO4, GTF2E2, LGALS8, PPP2R3C, WDR13, SMAD3, PRKCD, PPARD, OSGIN2, SARS1, CTNNAL1, STK10, VSIG2, NPC1, RAB11FIP2, PTPN12, FYN,
NUP58, SFXN3, TARS1, GARS1, DUSP6, PPARG, MGLL, TERF2IP, NPDC1, MCOLN1, PXDC1, HERC6, LPGAT1, TRIM13, YIPF3, UGDH, CLDN4, ATP6V1E1, VPS37B, LOC102724560, SH2B3, LOC128125814, PPP1R2, CXCL2, KLHL21,
EPN2, PSMD2, CEP57, SNX6, CDK7, RBKS, CEMIP2, STAP2, HSPBAP1, TCFL5, SKIC2, NMU, PELO, BCL2L13, PHKA1, CARS1, DRAP1, WARS1, ZFP69B, CDC37L1, ABHD6, CHIC2, IGF2BP2, SERINC1, ATP9A,
ZBTB10, SH3BGRL3, OGDH, IL37, TLN1, KIAA0513, DYNLT1, ATF6, CLTB, RHBDF1, CDA, CSNK1E, PRSS8, TEAD3, ATF3, PPP1R11, EVL, GPC1, BLVRA, IGF2R, NUPR1, HPS5, FLOT1, CNPY3, PRKCQ,
DMAC2L, GABARAPL1, RGL2, FBXO7, SOX4, PLAAT1, DNM1, PFDN1, UFM1, ZMIZ1, SNX7, MGAT4B, PIK3CA, ASCC1, AMOTL2, NAPSA, MAFF, S100A13, INTS6, CYCS, EIF2B2, TBC1D15, BNIP3L, DYNLT3, NUDT9,
RAI14, TAX1BP1, GDI1, ASL, UCHL3, IGFBP1, TSPAN4, DUSP3, PSMB10, PHOSPHO2-KLHL23, SRC, SLC3A1, BAG6, TRIM8, BCHE, PFKP, RAP1A, ADGRG1, ZBTB20, MBNL1, ARFGAP3, CAMTA2, RXYLT1, JOSD1, DUSP8,
SH3GLB1, BYSL, PHLDA2, UBXN7, HMGCL, WBP4, ST18, CAMTA1, UBA1, ISG15, PYGB, MAP1S, NOL3, CLTA, RBPJ, ARAP2, FAM50A, PPP2R5A, NT5E, ABCG1, TRIM23, CDR2L, ATP6V1D, C2CD2L, SHROOM2,
QTMAN, FASTKD5, MICALL1, GTF2IRD1, STXBP2, C2CD2, BBIP1, GNG12, PPM1E, CYP7B1, APPL2, BDH1, ASNS, HGS, ABLIM3, MYO1D

Decreased expression (277):
IARS2, PLEKHJ1, TCTN1, MYBL2, B4GAT1, AURKB, CDC20, POLE2, STMN1, PSRC1, LDHD, HMGCR, CCNA2, ISOC1, HSD17B11, CDK1, SOAT2, NT5DC2, SUV39H1, HMGCS1, TOP2A, CCNB1, TMEM97, EPB41L2, CD320,
CCNB2, ZW10, ADI1, POLR1A, PCNA, FDFT1, PLK1, MAP4K4, LRIG1, DERA, LSM6, PARP1, LBR, OXA1L, UBE2C, HADH, FBXL12, BIRC5, G3BP1, CEBPA, RPIA, PGAM4, IDH1, GMNN, ARF5,
NFKBIA, TFDP1, KIF14, COG7, TEDC2, MLEC, NUP85, HAT1, ECH1, ASF1B, DCK, MELK, KIFC1, DHX29, ITGAE, KIF15, FAIM, GINS2, TMEM109, INCENP, HSPB1, SNRNP25, CENPA, EED, TIMELESS,
TK1, CDCA8, DNMT1, GLOD4, MAD2L1, YKT6, MIS18A, CDCA3, NRIP1, PCBD1, CDC45, GAST, NUP107, CCNF, ACAA1, RAD54L, COQ3, ASPM, POP5, THAP11, TBC1D10C, CLDN15, CHEK2, DSCC1, LMNB1,
ELAVL1, PARN, FOXM1, AVPR1B, ALDOC, PIK3R4, FEN1, NCAPG2, PPP4C, RNASE7, MRPL16, NUP62, PAGR1, HMGA2, MSH6, FASTK, PAXIP1, TARBP1, RPA3, CCNP, EPHA1, GTF2A2, WEE1, HSPA1A, ZWINT,
PALB2, KCNN1, BUB1B, PXMP2, DLGAP5, H2AX, CLASRP, CHL1, TOR3A, CTSL, CDKN3, GLRX5, RFC5, PAFAH1B3, KIF11, C5, TLR4, MRPL12, PDE6G, TROAP, PRPSAP2, TSEN2, VAV3, CASP3, KIF18B,
TSNAXIP1, LAGE3, ERBB2, ERCC6L, POLK, RNF208, NCAPH, CDT1, CENPX, TAF15, ATP6V0B, KIF4A, NUP37, PGRMC1, GINS1, FBXO31, DAG1, RMI1, TPSG1, OIP5, UNG, TMEM14A, MCM10, SLC66A3, CDK2,
MYCBP, RECQL4, BLCAP, SLC2A6, ERI2, FANCI, C2CD5, CENPM, DTL, RAD51AP1, NEK2, MXD3, SLC22A14, PDSS1, UBE2L6, SLC5A5, HACD3, ZNRF4, MDH2, PYCR3, XPO1, PPIC, SAP130, PGAP2, CPSF4,
SLC37A4, COPS7A, SCAND1, FGFR4, CHAF1A, SDF2L1, GPC3, CDC6, DPAGT1, FN3KRP, NASP, MSMO1, PECR, WRAP53, NEO1, CKAP5, CRELD2, CDK4, POLD1, KANSL1, HSD17B7, UNC119B, TMPRSS6, GID8, HMMR,
DEXI, NUDT1, KHK, QTRT1, MKI67, TATDN2, RFC2, B3GNT4, CAV3, RBBP7, UBR7, DHRS2, DTYMK, MRPS2, CARHSP1, RBM28, CDK14, EDA2R, CASP7, ATP5F1A, CKS1B, KLK12, PRDM12, BCL7C, DDX10,
AURKA, PSME2, ELAC2, CCDC47, C1QBP, TRIP13, ABCB6, FBXO5, TYR, ALG6, COG4, TCERG1, CHRNB2, POLD3, CENPE, ABT1, E2F1, AUNIP, RBM14-RBM4, SMC4, GAMT, CETN2, MRPL39, RACGAP1, CHAF1B,
CERS1, CHRND
